CPC006 NCIH1694 6H-px12-30.0
Homo sapiens, Enrichr library LINCS L1000 Chem Pert

Set type: genes differentially expressed after treatment with a drug or compound
Resource: https://clue.io/

Up-regulated or higher (79):
- AASS (aminoadipate-semialdehyde synthase)
- ABCD3 (ATP binding cassette subfamily D member 3)
- ANK2 (ankyrin 2)
- ANO10 (anoctamin 10)
- ATP2A3 (ATPase sarcoplasmic/endoplasmic reticulum Ca2+ transporting 3)
- ATP2B1 (ATPase plasma membrane Ca2+ transporting 1)
- CALHM2 (calcium homeostasis modulator family member 2)
- CCND2 (cyclin D2)
- CDC40 (cell division cycle 40)
- DHRS7 (dehydrogenase/reductase 7)
- DOCK9 (dedicator of cytokinesis 9)
- DTL (denticleless E3 ubiquitin protein ligase adapter)
- DTX2 (deltex E3 ubiquitin ligase 2)
- DUSP11 (dual specificity phosphatase 11)
- EIF4E (eukaryotic translation initiation factor 4E)
- ESR1 (estrogen receptor 1)
- ETF1 (eukaryotic translation termination factor 1)
- GABBR2 (gamma-aminobutyric acid type B receptor subunit 2)
- GLRX3 (glutaredoxin 3)
- GNL2 (G protein nucleolar 2)
- HSPA1L (heat shock protein family A (Hsp70) member 1 like)
- IFI44L (interferon induced protein 44 like)
- IFNGR1 (interferon gamma receptor 1)
- IFNW1 (interferon omega 1)
- IGF2R (insulin like growth factor 2 receptor)
- IGHM (immunoglobulin heavy constant mu)
- IL15 (interleukin 15)
- IL27RA (interleukin 27 receptor subunit alpha)
- ITGA2B (integrin subunit alpha 2b)
- JPT2 (Jupiter microtubule associated homolog 2)
- KCND3 (potassium voltage-gated channel subfamily D member 3)
- KCNK5 (potassium two pore domain channel subfamily K member 5)
- LDB3 (LIM domain binding 3)
- LILRA6 (leukocyte immunoglobulin like receptor A6)
- LOC100508797
- LOC220594
- LONP2 (lon peptidase 2, peroxisomal)
- LSM14A (LSM14A mRNA processing body assembly factor)
- MACO1 (macoilin 1)
- MAP2K2 (mitogen-activated protein kinase kinase 2)
- MEIS3P1 (Meis homeobox 3 pseudogene 1)
- MT1G (metallothionein 1G)
- MTMR1 (myotubularin related protein 1)
- MTMR7 (myotubularin related protein 7)
- NBR1 (NBR1 autophagy cargo receptor)
- NCR3 (natural cytotoxicity triggering receptor 3)
- NEU2 (neuraminidase 2)
- OGG1 (8-oxoguanine DNA glycosylase)
- PARD3 (par-3 family cell polarity regulator)
- PIP4K2A (phosphatidylinositol-5-phosphate 4-kinase type 2 alpha)
- POLR1HASP (POLR1H antisense, pseudogene)
- POLR2B (RNA polymerase II subunit B)
- PPFIBP2 (PPFIB scaffold protein 2)
- PPP2R5D (protein phosphatase 2 regulatory subunit B'delta)
- PRNP (prion protein (Kanno blood group))
- PTMA (prothymosin alpha)
- SMYD3 (SET and MYND domain containing 3)
- TAPBPL (TAP binding protein like)
- TCP10L3 (t-complex 10 like 3 (pseudogene))
- TGFBR2 (transforming growth factor beta receptor 2)
- TMPRSS3 (transmembrane serine protease 3)
- TOX (thymocyte selection associated high mobility group box)
- TRAM2 (translocation associated membrane protein 2)
- UBAP2L (ubiquitin associated protein 2 like)
- VIPAS39 (VPS33B interacting protein, apical-basolateral polarity regulator, spe-39 homolog)
- ZNF821 (zinc finger protein 821)
- ZNF839 (zinc finger protein 839)
- ZNF84 (zinc finger protein 84)
- ZNF93 (zinc finger protein 93)
- ZNHIT1 (zinc finger HIT-type containing 1)
- ZNRF4 (zinc and ring finger 4)
- ZP2 (zona pellucida glycoprotein 2)
- ZPBP (zona pellucida binding protein)
- ZRSR2 (zinc finger CCCH-type, RNA binding motif and serine/arginine rich 2)
- ZSCAN12 (zinc finger and SCAN domain containing 12)
- ZSCAN16 (zinc finger and SCAN domain containing 16)
- ZYX (zyxin)
- ZZEF1 (zinc finger ZZ-type and EF-hand domain containing 1)
- ZZZ3 (zinc finger ZZ-type containing 3)

Down-regulated or lower (85):
CLN3, DHRS9, ABCC3, CCDC33, HDGFL3, BABAM2, EEF1A2, INPP4B, ALPG, PDE4DIP, CASKIN2, ARHGAP25, CACYBP, DDX46, CEP85, RAB21, GOLGB1, ATG13, AP3S2, CRB1, STX1A, DNAJB4, SORBS3, CHIC2, COX7C,
DBP, CPSF1, TBP, FOXG1, NALF2, DEPDC5, ACSL1, PPID, IQGAP1, BUB1, SPAG7, FLOT1, ABLIM1, COPZ2, PGM1, CHRNA5, RLBP1, ADH7, HGD, BIRC2, FPR3, CORT, SATB1, CCN2, PDS5A,
BNIP3L, COL9A2, SLC52A1, GOSR1, FGA, CYP2A7, WASHC5, FOXO4, PPARG, DCP1A, EHBP1, ANKRD10, IGHA1, CSTF1, CYLC1, AP1M2, ATXN7L1, CD81, PUM2, CHRNA6, ASXL2, CCNC, SGCB, CENPF, EXOC7,
CSNK1G1, BLOC1S1, ADCK2, ESR1, NUP93, DDX4, XPNPEP3, NGRN, EPB41L1, PTGES
